Organism: Homo sapiens
Source: Enrichr library LINCS L1000 Chem Pert
Set type: genes differentially expressed after treatment with a drug or compound
Resource: https://clue.io/

Up-regulated or higher (37):
AICDA APOBEC3G ARFRP1 ARID4B ASB8 CASKIN2 CBFA2T2 CCND2 CD4 CD7 CDHR1 CDYL CEP97 CLN3 CLOCK CORO1A DNAJC6 DSP ECD EIF2B3 ELK4 EML4 ERLIN1 FGA GRID2
ICMT ITM2B KLK8 LSM14A NPHP4 NRIP3 PMS2P5 PTK2B SGCB SYNE2 TP53BP1 TWF2

Down-regulated or lower (42):
ACAD8 AHCYL2 CALHM2 RNH1 NOTCH1 CYP11B1 CFAP68 ETHE1 ARHGAP25 ALDH7A1 ADAM23 RAD50 LINC01565 MEST DKK3 CCNB1 AAK1 COPB2 ABCA5 YRDC PPBP HSD17B12 MAGEC3 AKR1A1 MAPKBP1
CUL4B ACSL3 CCDC33 ZSWIM1 INPP1 C1QB PRB1 MAN2B1 ETAA1 EIF5A AGPAT2 HDAC6 BZW1 DECR2 DRAP1 CTNNA1 GFUS

Gene set: CPC014 HA1E 6H-BRD-K91701654-10.0
